Organism: Homo sapiens
Source: Harmonizome dataset CMAP Signatures of Differentially Expressed Genes for Small Molecules
Set type: small molecule perturbation
Association: gene-small molecule associations by differential expression of gene following small molecule perturbation
Measurement: gene expression by microarray

Increased expression (99):
ECE1, STK17B, PXN, FZR1, ALDH1B1, RAD54L2, SOS2, PITPNM1, GIT2, HSF2, ARB2A, CFAP44, ZNF442, SPTAN1, TBC1D5, ANGEL2, AAK1, TTLL3, NCKAP1, DNAI2, AAGAB, GRK5, TNK1, AKT2, GOSR1,
ADAM20, AHI1, NAB2, GAB1, CRYL1, MALT1, FADS2, SUGP1, TGFBR3, ITGB7, ZNF34, NCAPH2, RAB30, TRIP11, SOCS7, SSBP1, BORCS6, SOX15, GABBR2, PLCB1, ATP8B2, DAPK2, C19orf73, CAMSAP1, CSF1,
PDLIM7, SAFB, PTPN12, PRPF18, TRPC1, LIMK2, MIR9-1HG, ING4, AGMAT, CYP1A1, WAS, RBBP9, MBNL2, SLC39A9, PLIN2, NOS1, CNPPD1, CYP1B1, EGFL7, CSF1R, ZCCHC4, PTPN21, ZCCHC24, MOB3B, ZNF589,
ADAM8, KLHL20, SLC6A6, TAF9B, SCAND2P, SIRT3, MGAT2, FBXO2, ADCK2, TLE4, HHAT, PRF1, PDE4DIP, MAN1A2, GFOD2, FZD1, EPM2A, PDE3B, RNF6, LMBR1L, CNKSR2, MAP3K8, HFE, RABGAP1L

Decreased expression (96):
ABCA3, ANKRD36, ANKZF1, ASL, ATG7, ATP11B, BAHD1, BBOF1, BCOR, BICRA, BTF3P12, CDK9, CGA, CHAC1, CLDN15, CLEC16A, CUEDC1, DUSP5, EEIG1, FAM30A, FLJ11710, FLJ22184, GBF1, GBP2, GCHFR,
GPC3, GRTP1, H2AC14, H2BC11, HS1BP3, HSD17B1, HTR1E, HYI, IFT81, IRF2, IRX4, ITPKB, KCTD15, KIF13B, KRT8P12, LINC00115, MAST3, MATCAP2, MFSD12, MNS1, MOCS3, MOSPD3, MXD3, NDE1, NEK11,
NIPAL2, NT5C, NT5DC3, OSMR, PECR, PLCB3, PLCXD1, POP1, PPIP5K1, PPP4R3B, PRR3, QTRT1, RAB3IL1, RIGI, RLN2, RNF19A, SEMA4A, SGTA, SLC29A2, SOX12, SPAG4, ST3GAL1, STAG3L4, SULT2B1, SUSD6,
TDRD1, TMC7, TMEM254, TOP6BL, TRAPPC2, UBQLN4, USP5, VASH1, VPS33A, WDR25, XRCC3, ZDHHC13, ZKSCAN3, ZNF134, ZNF219, ZNF276, ZNF282, ZNF365, ZNF428, ZNF701, ZNF862

Set: cefalonium-7341
